Set: LJP007 PC3 24H-GSK-1059615-0.37
Species: Homo sapiens
Database: Enrichr library LINCS L1000 Chem Pert
Set type: genes differentially expressed after treatment with a drug or compound
Resource: https://clue.io/

Up-regulated or higher (69):
- ADD3 (adducin 3)
- ALDH6A1 (aldehyde dehydrogenase 6 family member A1)
- APOD (apolipoprotein D)
- AREG (amphiregulin)
- BANK1 (B cell scaffold protein with ankyrin repeats 1)
- BMP2 (bone morphogenetic protein 2)
- BPHL (biphenyl hydrolase like)
- C1RL (complement C1r subcomponent like)
- CCN2 (cellular communication network factor 2)
- CDH11 (cadherin 11)
- CLDN7 (claudin 7)
- COL4A5 (collagen type IV alpha 5 chain)
- COLEC12 (collectin subfamily member 12)
- DACH1 (dachshund family transcription factor 1)
- DNAJC6 (DnaJ heat shock protein family (Hsp40) member C6)
- DYNLT3 (dynein light chain Tctex-type 3)
- FAXDC2 (fatty acid hydroxylase domain containing 2)
- GABRP (gamma-aminobutyric acid type A receptor subunit pi)
- GSN (gelsolin)
- H1-0 (H1.0 linker histone)
- HEY2 (hes related family bHLH transcription factor with YRPW motif 2)
- ID1 (inhibitor of DNA binding 1)
- IGFBP2 (insulin like growth factor binding protein 2)
- IRS2 (insulin receptor substrate 2)
- ITGB5 (integrin subunit beta 5)
- KCNJ2 (potassium inwardly rectifying channel subfamily J member 2)
- KDM5B (lysine demethylase 5B)
- KRT19 (keratin 19)
- LDOC1 (LDOC1 regulator of NFKB signaling)
- LEPROT (leptin receptor overlapping transcript)
- LYN (LYN proto-oncogene, Src family tyrosine kinase)
- MAFF (MAF bZIP transcription factor F)
- MANSC1 (MANSC domain containing 1)
- MAOA (monoamine oxidase A)
- MME (membrane metalloendopeptidase)
- MMP11 (matrix metallopeptidase 11)
- MS4A1 (membrane spanning 4-domains A1)
- NET1 (neuroepithelial cell transforming 1)
- OLFM4 (olfactomedin 4)
- P4HTM (prolyl 4-hydroxylase, transmembrane)
- PCMTD2 (protein-L-isoaspartate (D-aspartate) O-methyltransferase domain containing 2)
- PDCD4 (programmed cell death 4)
- PDGFD (platelet derived growth factor D)
- PDK4 (pyruvate dehydrogenase kinase 4)
- PF4 (platelet factor 4)
- PIK3IP1 (phosphoinositide-3-kinase interacting protein 1)
- PLAT (plasminogen activator, tissue type)
- PLCB1 (phospholipase C beta 1)
- PPBP (pro-platelet basic protein)
- PRSS23 (serine protease 23)
- ROBO1 (roundabout guidance receptor 1)
- S100P (S100 calcium binding protein P)
- SCD5 (stearoyl-CoA desaturase 5)
- SELENOP (selenoprotein P)
- SERPINI1 (serpin family I member 1)
- SLC2A10 (solute carrier family 2 member 10)
- SLC35E3 (solute carrier family 35 member E3)
- TBX3 (T-box transcription factor 3)
- TCFL5 (transcription factor like 5)
- TFAP2A (transcription factor AP-2 alpha)
- TIMP3 (TIMP metallopeptidase inhibitor 3)
- TMEM230 (transmembrane protein 230)
- TNFRSF21 (TNF receptor superfamily member 21)
- TNFSF10 (TNF superfamily member 10)
- TPM2 (tropomyosin 2)
- TSPAN13 (tetraspanin 13)
- TSPAN8 (tetraspanin 8)
- TWIST1 (twist family bHLH transcription factor 1)
- TXNIP (thioredoxin interacting protein)

Down-regulated or lower (31):
CENPU, ATP6V1D, GINS2, FABP5, DTL, C7, RGS1, AP1S2, RRAGD, CA12, IFRD2, TUBG1, EBP, POLE2, PFKP, IL1R2, CDC42, ITM2A, CCND2, SFN, HSPB8, TYMS, CEP15, PPP1R3C, UPP1,
CITED2, BNIP3, LTF, GPX3, HMOX1, S100A9
